PSME3
Homo sapiens, Harmonizome dataset CM4AI KOLF21J CRISPRi Gene Perturbation Atlas

proteasome (prosome, macropain) activator subunit 3 (PA28 gamma; Ki). The 26S proteasome is a multicatalytic proteinase complex with a highly ordered structure composed of 2 complexes, a 20S core and a 19S regulator. The 20S core is composed of 4 rings of 28 non-identical subunits; 2 rings are composed of 7 alpha subunits and 2 rings are composed of 7 beta subunits. The 19S regulator is composed of a base, which contains 6 ATPase subunits and 2 non-ATPase subunits, and a lid, which contains up to 10 non-ATPase subunits. Proteasomes are distributed throughout eukaryotic cells at a high concentration and cleave peptides in an ATP/ubiquitin-dependent process in a non-lysosomal pathway. An essential function of a modified proteasome, the immunoproteasome, is the processing of class I MHC peptides. The immunoproteasome contains an alternate regulator, referred to as the 11S regulator or PA28, that replaces the 19S regulator. Three subunits (alpha, beta and gamma) of the 11S regulator have been identified. This gene encodes the gamma subunit of the 11S regulator. Six gamma subunits combine to form a homohexameric ring. Alternate splicing results in multiple transcript variants. [provided by RefSeq, May 2012] (NCBI Entrez Gene Database, 10197)

Set type: gene perturbation
Association: gene-gene perturbation associations by differential expression of gene A following perturbation of gene B
Measurement: gene expression by RNA-seq

Increased expression (290):
HRH3 NCF2 TOMM20L ERN2 DUSP10 AADACL3 PDE7B PAX3 PAX7 ARHGAP30 CEP295NL EFNA3 ADH1A DPEP1 ZNF467 UGT1A8 JOSD2 BTN3A2 CHADL FGF23 PARP3 PROKR2 FAM180A SLC46A3 LRRTM1
CD1D HCRTR1 ADRB2 SFXN3 KCNRG RFX6 HBZ B3GNT9 MMP28 CORO6 PRDM16 CAPS TSHZ1 CPLX1 HLA-DPA1 REM2 LOC105378220 LRRC66 TMEM121 MCOLN3 ZNF230 CXCL2 GUCY2D HPGD HCST
NLRP10 ADAM32 RGPD4 SMIM5 GLIS1 CRIP2 CRIP1 LVRN MS4A6E STRIT1 PCDHGA9 OTOF OTOA GBP2 AVPR1B ALX4 ALX3 BNC1 HTRA3 OTOR PLCZ1 ABCC12 VSIR DNAI7 JAML
C17orf113 LOC122526780 H2BC18 CTXND1 PVALEF H3-7 ACP7 LY6L CMKLR2 DNAI3 CFAP157 TEKTIP1 GCSAM SMTNL1 OR2A12 CBLN1 ACTA1 AGT ERVFRD-1 NXPE1 PCDHA8 SLC35D3 SCRG1 ATP13A4 PLCXD3
AKAP5 LOC124900192 S1PR5 OVOL3 HTR3C GATA4 HNF1A BEST1 BEST2 WNT9B PTH SPARCL1 SCN7A HSPB6 ADGRG1 NHLRC4 PDILT GABRD SHISA4 HCK SERPINA5 SEC14L1 TEX19 NRIP2 KISS1
CYP26B1 GRIN3B SFRP5 CSRNP1 ERVV-1 CAGE1 TBPL2 TMEM132E ANKRD30BL RGS13 SLC14A1 DNAH12 AMIGO1 S100A14 BTNL8 PSKH2 MLIP KLK5 SLC2A9 SPATA16 SPATA17 PPP1R27 EOMES SLC17A6 ZNF831
MB FCER1G GOLGA8H PTCH2 C11orf42 GPR146 INSL6 SPEF2 SLC4A1 ARL13A TPPP2 PLAC1 DAPL1 UBXN10 HSD11B1 RIBC1 ADAP1 SVOP POU5F2 NUTM2E PPP1R3E APOA1 CD8B CD101 ASCL2
NLRP7 LPO TMEM81 SAP25 SLX1B IFITM10 ADAM20 TMEM213 NUTM2G WAS SUN3 FAM161B UPP2 SPAG6 SGCA PRDM1 NWD2 CMSS1 LRRN3 TRAPPC14 CPEB2 LRRC75B C3 HAPLN1 PLK2
EIF2S3 ENY2 SLC39A13 ZBTB37 TRUB1 B2M MMADHC SHISA2 TFPT CYP19A1 SRP14 ABCG2 GSTT2 YBX1 ARNT2 BLMH DNAJC2 HNRNPDL RNF34 GOLGA6L10 WDR48 LY6E ARL11 MIF DTX1
MRPS6 EDRF1 NICOL1 SYT14 ICOSLG TOR1B CRB2 DCUN1D3 CCDC106 SOX21 ELF3 TMEM200B CYP46A1 APOBEC3F IFI27 PPARGC1A ST6GALNAC5 CABIN1 ZNF860 OGFOD3 YARS2 ALG2 PREX1 PRKAR2B MYL9
XRCC3 MIEN1 SKI NUDT7 PSMD10 MYLK3 SLC9A8 DNAJB12 ZNF24 IFRD2 SNCG GLB1 CEBPG NDUFAF3 GALNT11 RPL39 APOBEC3B OMG COL13A1 DEPDC5 COX5A FAM241A DCUN1D1 OSBPL1A ESF1
DSN1 ADAM23 HAPLN3 ZNF17 GZF1 CBFB GAMT UBR7 MEIOC GAPDH APOC1 TANC1 PLD3 TRIM62 SMARCE1

Decreased expression (161):
SLC5A12 ACKR4 BAK1 TTC6 RDH13 TRMT2A TUSC1 ENKD1 CERCAM ITPRIPL1 ACBD7 PKD1 ADCY10 POGLUT3 SIRT3 BCL7A TRMT5 ZNF853 GPR37 FPR3 HBA2 PEX11A LOC107985101 ZKSCAN3 PCDHB13
COL8A1 FSTL3 KBTBD12 SCART1 TMEM171 CDH6 CHD7 ITGB1BP2 AKT2 GFRA3 TPH2 ZNF491 ZNF485 OTX1 OPN1SW OR2H2 CARD14 KYNU PRR19 ZNF624 C2CD4D IGSF22 PLA2G2C PADI3 CFAP418
GLDN PFN4 RNF227 VSTM5 STAC3 NODAL MISP3 ADRA2C FOXI3 DNAJC12 PABPC4L HSPA1L RNFT1 BCO2 BHMT RPL22L1 KYAT3 UCMA DPY19L4 PLEKHO1 SLC16A3 NYNRIN PRR5 FKBP9 SLC15A1
ZBTB9 ANAPC16 TMEM117 LRRC4B SEMA6C DNAJA4 SYT17 C1orf94 KAT5 MKX C1orf226 ACAP3 H3C4 FBRS FICD RDH5 PAMR1 NQO1 POLR2H PLCXD1 LDLR ZNF570 RARB ZNF487 CPE
KREMEN2 RNF2 C6orf132 LATS1 CCDC77 IRF2BPL GIGYF2 ZNG1E PARD6A ZNF442 RPP14 CHST2 TMEM59 TIGD7 ODF2 COMTD1 DNAJB14 NUP210L HPS4 TIMM10 NDUFA10 ANKRD37 RTL4 BNIP3L OTUD3
UBE2I FAHD1 ADAMTS12 SMARCA5 MRFAP1 BCL2L2 KIF24 SYP IBA57 B3GAT2 RECQL5 DPYSL2 SORCS2 ODF2L KLK10 KNSTRN SFPQ THRB SLX9 RPS17 FBXL15 RLN2 POU6F1 TXNL4B GREB1L
PHF8 PHTF2 TTC21B USH2A IER3IP1 SOBP FAM168B TLCD4 NFE2L2 TNRC6B TUT4
